# A549 ROXADUSTAT 100NM 72H

Organism: Homo sapiens
Source: Enrichr library Sciplex Drug Perturbation Signatures 2025
Set type: genes differentially expressed after treatment with a drug or compound
Resource: https://jaspar.elixir.no/

Up-regulated or higher (499):
APPL2, EPC1, GLB1, PRKN, ZNF652, ZCCHC8, ADAMTS10, TMOD3, ERN1, PLD5, STX2, WASF2, ETF1, NRG1, NEK7, TXNRD1, GTF3C2, PRKD1, IGFBP3, POLR3C, CCNT1, TUT4, NINL, KAT7, PTP4A2,
ZNF518A, INVS, CEP126, RAPH1, ANK2, ERRFI1, TSPAN3, LRP5, JDP2, EGFR, NAT8, ANXA4, GABARAPL1, CACNG8, VMP1, ERC1, LTBP4, ARF4, NUMA1, RND1, ARRB1, DEK, LPP, PTPN3, TGFBI,
CELSR1, BICC1, KIF16B, CSNK1A1, ARIH1, WWP1, OPHN1, GXYLT1, MAP2K4, KRIT1, LARP4, EML4, CERS6, TBC1D23, ALCAM, RBMS2, TRIO, INTS6, STAMBP, NUP98, CNTN1, SDCCAG8, CAMKMT, S100PBP, APIP,
GFPT1, PARD6B, PDE8A, TNFSF15, LINGO2, GALM, DUSP5, UBAP1, KIAA0319L, ABTB3, CTPS2, GABRB3, NCOA2, NR1D2, CLHC1, NCOR1, ALPK2, CP, UACA, EIF2AK3, GON4L, LUZP1, AGPS, GLIS3, MIPOL1,
WDR81, FOSL1, IL15, PLD3, LAMA4, USP53, PTPRA, ADAM9, DDIT3, ARL15, CLIP4, TET1, FOSB, PON2, BRWD3, MBNL2, TTC28, CHD1, KLF6, UNC13A, FOCAD, SH3D19, GCNT2, NEK9, PCED1B,
CAPN2, DYNC2H1, UBAC2, TDG, WDR33, C2CD5, NQO1, RMP64, NT5C2, TRAF3IP2, NAV1, COL4A5, CCDC40, SLC38A2, ARHGEF11, FBXO11, AAK1, SOS1, GOLGA1, NR4A3, TBCK, PPIA, LRRC23, RBM39, R3HDM2,
PRPF6, SEC31A, FAM177A1, CYP24A1, CREBBP, SLC35G2, QPCTL, TFPI, TSG101, TBC1D8, TENT2, FNDC3B, SMYD3, SLC7A11, TPM4, NBEA, MACROD2, HELZ, PCDHB16, GNE, TBC1D5, GOLGB1, ABLIM1, HIBADH, MTMR3,
CDC37L1, OGT, PATJ, DNAAF9, SCYL2, HAVCR1, MARCHF7, RAP1B, CACNA1D, TRIB3, WSB1, CDK6, GNAQ, ATG7, LOC102724023, MGLL, ITGA3, RC3H1, ZNF800, PARD3B, ALDH18A1, TXNL4A, SQSTM1, MINDY2, HECW1,
ZSWIM5, CHGB, FAM13A, SERPINB1, LRRC28, RBFOX3, SLC7A5, LIMCH1, GINM1, BCAS3, SPIRE1, ATAD2B, UBE2N, CUL4B, TP63, TNS4, CSGALNACT1, AKT3, RABGAP1, PLCB4, EFNA5, KIAA0319, PTGR1, MAGI2, APP,
FUT8, SRSF11, LITAF, DENND1A, TMEM65, SMG6, BMPR1B, ABCC4, XRN1, P2RX4, NOSTRIN, DARS1, GPBP1L1, UBE2H, TRIM56, HERC4, LACTB, TSEN2, CD55, RRP12, ANK3, ARHGAP17, WDR72, AKAP12, TM7SF3,
DAPK1, POLD4, MTHFD1L, DOCK4, DDX42, NDFIP1, HIF1A, EIF4G3, RIN2, BCLAF1, STYXL1, TIPARP, LARGE1, EHBP1, SERINC5, PCDH9, TNPO1, PTEN, THSD7A, SH3PXD2A, RIGI, TAOK3, RERG, CRTC3, CRIM1,
UNK, EGR1, COL27A1, MYO5A, ZNF33A, ATOSA, XBP1, CTNNB1, MYCBP2, GPCPD1, TNRC6A, TTLL6, FOXP1, MAP4K4, MYO9A, HORMAD1, RPS6KA3, SERPINE1, FMNL2, TTC6, PLPP1, SYNGAP1, PRKD2, TAF2, LIMD1,
GBE1, ALG13, TMEM230, LPIN2, WASL, SORT1, SLC12A6, AARS1, ARB2A, RPL35, N4BP2L2, BTBD9, CMTM4, ATE1, TMED3, KMT5B, NEO1, FBXW7, NR4A1, ARHGAP9, SLC2A13, UBE2B, STK39, MAST4, SLC31A1,
SIRT2, NPAS2, PDE4D, CTNND1, B4GALT1, ZBTB20, AUH, STRN, FAM107B, ZBTB11, PAPPA, HSD17B11, UQCRFS1, RARRES1, GLS2, PPP2R5E, TUBD1, ITGAV, NEDD4, HMBOX1, KDM5B, CYP3A5, DLG1, CAMK1D, EPRS1,
NEDD9, EML1, UNC5D, FHIT, CNTNAP3, AKAP10, MKLN1, GNB1, TOM1L1, CARS1, CLIP2, TMTC2, HECTD4, EPS15L1, BMERB1, ERGIC2, LNX1, TANK, MUC5AC, AGO3, RHOA, SRFBP1, HMGCS1, SVIL, SETD5,
FIGN, CPEB4, NMT1, ANKRD30A, DYRK1A, ARHGEF3, MARCHF6, BTAF1, SF1, UTRN, MAP2K5, YARS1, BBS9, TRNAU1AP, NUMB, P3H2, MICU1, GULP1, NR5A2, TRA2A, TACC1, SETD7, CNTNAP3B, PHYKPL, ESYT2,
PIK3CA, LTBP1, MYEOV, FAM13B, KANK1, LYST, FBXW8, CCDC142, GPRC5A, USP34, SAMD4B, SESTD1, SRGAP1, LMNA, PTPRK, BNIP2, NCEH1, ARFGEF1, FBXO17, NAMPT, RIOK3, RILPL1, DIP2B, ATP9B, GOLM1,
GNPAT, ITGB5, EDARADD, CNKSR3, DDB2, SLC38A1, MDM2, ITGB1, FBXW11, EVA1C, CAND1, LDLRAD4, EZR, SMIM14, ARHGEF28, LGR4, ADAM17, POMGNT1, ELL2, SMARCA4, WDR20, DSCAML1, IQGAP2, LYRM4, CCNJL,
ABCC3, CUX1, TMEM41B, LRMDA, GMCL1, PAN3, PPP1R12B, MIDN, FBH1, ANKIB1, JUP, ATP1B1, RMND5A, ARHGAP26, DENND4A, MAP3K1, MGST2, NFX1, PLAUR, HEATR5A, UBE2K, TNS3, OGA, MYO6, SCMH1,
XPR1, MUC5B, SNTB1, ANKRD13D, WWP2, PDE1C, NBAS, CYSTM1, DNAH14, OFD1, FCGBP, BTRC, ZNF148, PRG2, FRMD3, RFX3, TRPC1, MMADHC, TAF15, FYCO1, AGFG1, PTPN14, EPHA2, RDH10

Down-regulated or lower (500):
ABCC1 ABCC2 ACACA ACAP2 ACLY ACSL3 ACTG1 ACTN4 ACTR2 ACVR1 ACYP2 ADCY8 ADGRG6 ADNP AGAP1 AGR2 AHNAK2 AKAP1 AKAP13 AKR1B1 AKR1B10 AKR1C1 AKR1C2 AKR1C3 ALDH1A1
ALDH3A1 ANAPC7 ANKRD11 ANP32B ANXA1 AOPEP AP2B1 AREG ARF3 ARHGAP24 ARHGAP32 ARHGAP5 ARID1A ARID1B ARID4B ARMH3 ASAP1 ASCC3 ASH1L ASXL1 ATAD2 ATP2A2 ATP2B1 ATXN7L1 BAZ1B
BCAS1 BCL2L1 BLVRB BMP6 BOD1L1 BRAF BRCA1 BRIP1 C5 CA12 CACNA2D1 CALM1 CALR CANX CAPNS1 CCDC137 CCDC138 CCND1 CCNI CCT3 CCT7 CD151 CD81 CDC25C CDC27
CDC42BPB CDCA2 CDK13 CDKAL1 CEACAM6 CELF1 CENPK CENPP CEP170 CEP78 CHAF1A CHD8 CHD9 CHN1 CKAP4 CKAP5 CLTC CLU CMIP CNNM2 CNOT10 COBL COP1 CPLX2 CPT1A
CRK CSDE1 CSNK2A2 CUL3 CYB5B CYP4F3 DCBLD2 DDX46 DENND5A DENND5B DHDDS DHX15 DIAPH2 DIAPH3 DICER1 DIS3L DLGAP3 DNAJC5 DNMT1 DOCK3 DST DYNC1H1 EDF1 EEA1 EEF1B2
EFTUD2 EGLN1 EIF2B3 EIF3A EIF4G1 EIPR1 ELF2 ELMO1 EML2 ENO1 EPB41L4A EPHX1 EPN2 ERCC6L2 ETV6 EXOC4 EZH2 FADS2 FANCC FANCI FANCL FANCM FARP2 FARSB FASN
FGD4 FGD6 FKBP4 FLNA FLNB FOXK1 FSD1L FTH1 FTL GAPDH GART GATAD2B GLI2 GNS GOLGA4 GPATCH2 GPX2 GRB2 GSK3B GSPT1 GSR GSTP1 GTF2IRD1 HACD3 HADHB
HCFC1 HDLBP HERC2 HMGB1 HNRNPA3 HNRNPC HNRNPUL1 HS2ST1 HSP90B1 HSPA5 ID1 IGF1R IGF2BP1 IGSF11 IMMP2L INPP4A IPO7 IQGAP1 ITGA6 ITPRIPL2 JARID2 JPT1 KANK2 KANSL1 KANSL2
KANTR KATNIP KDELR1 KDM6A KHSRP KIF18B KIF21A KMT2A KPNB1 KRT18 KRT7 KRT8 KRT81 KTN1 KYNU LAMC1 LARP1 LARP4B LARS2 LASP1 LCLAT1 LDHA LMAN2 LOC112694756 LRIF1
LRP6 LRRFIP1 LYPLAL1 MACF1 MAP2K2 MAP3K20 MAP7 MAPKAP1 MARCKS MAVS MCM10 MCU MED13L MGAT5 MGST1 MGST3 MIA2 MIGA1 MIS18BP1 MISP MKI67 MLEC MPG MPHOSPH9 MRPL13
MRPS34 MTCH2 MTCL1 MTCL2 MTDH MTUS1 MUSK MYO10 MYO19 MYO1E MYO9B NAA50 NAP1L1 NCOA3 NEIL3 NFATC2IP NIN NIPSNAP1 NKAIN3 NOP2 NOP58 NRCAM NRIP1 NSMCE2 NSRP1
NUCKS1 NUDC NUP214 NUP93 NVL OLA1 OPA3 PA2G4 PABPC1 PAFAH1B1 PALB2 PARK7 PBX1 PCYOX1 PDE10A PDIA6 PDLIM5 PDXDC1 PDZD8 PFN1 PHACTR2 PHIP PHKB PHLPP1 PHLPP2
PIGU PKM PKN2 PLA2G4A PLAAT3 PLEC PLEKHH2 PM20D1 POLA1 POLK POLR2A POLR2L POM121C POTEF PPFIA1 PPIB PPIG PPM1G PPP1R12A PPP3CA PRDX1 PRDX5 PRKCE PRKDC PRPF8
PRPSAP2 PRRC2B PRRC2C PSD3 PSMA7 PSMD1 PTAR1 PTGES3 PTMS PUM2 PUM3 QSER1 QTMAN RAB10 RABGAP1L RAD18 RAD51B RALGAPB RARB RBL1 RBM15 RBM20 RBMS1 RCOR1 REPS1
RFWD3 RNF213 RNF220 RNF38 RNFT2 RPL12 RPL13A RPL15 RPL19 RPL23 RPL27 RPL27A RPL28 RPL30 RPL32 RPL37A RPL7A RPL8 RPLP0 RPLP1 RPLP2 RPN1 RPN2 RPS11 RPS12
RPS14 RPS15 RPS16 RPS17 RPS18 RPS19 RPS2 RPS21 RPS29 RPS3 RPS5 RPS6 RPSA RTN4 S100A10 S100A11 S100A4 S100A6 SCAMP2 SCAMP3 SCD SDC1 SEMA3C SEPTIN11 SEPTIN9
SERPINA2 SET SFTPA2 SIPA1L3 SLC12A2 SLC1A5 SLC30A6 SLC35B4 SLC39A11 SLC3A2 SLC41A2 SLTM SLX4IP SMAD2 SMAD3 SMC1A SMC3 SMG1 SMIM44 SMURF1 SNRNP70 SNRPB SPATS2L SPTBN1 SQLE
SRPK1 SRPK2 STK32B STX8 SUGP2 TAF1 TANGO6 TBC1D22A TBCA TBL1XR1 TCF12 TET3 TFDP2 TFF1 TFG TGOLN2 THEM4 THRB TKT TLE5 TLN1 TMBIM6 TMCC1 TMPO TMSB10
TNPO2 TNRC18 TOP2A TOP3A TOPBP1 TP53 TPI1 TPR TRAF3 TRIM28 TSC22D1 TSPAN4 TTBK2 TTC17 TUBA1B TUBB U2SURP UBE2G1 UBE4A UBL4A UCK2 UGGT1 UIMC1 USP3 USP32
USP6NL USP7 UTP20 VCP VDAC2 VPS35L VPS54 VPS72 VTI1A WDHD1 WDR59 WNK1 WWOX WWTR1 XRCC1 XRCC5 XRCC6 YME1L1 YWHAB YWHAE ZFHX3 ZFP36L2 ZMPSTE24 ZNF367 ZXDC
